# PRKACA knockdown 96h HCC515

Organism: Homo sapiens
Source: Enrichr library L1000 Kinase and GPCR Perturbations
Set type: genes differentially expressed after knockdown, knockout, mutation or overexpression of the named gene
Resource: https://clue.io/

Up-regulated or higher (300):
XCR1, NMUR1, HTR7, IGHA1, DCAF8, AGBL3, CYP2W1, ZNF81, CYSLTR2, GNAO1, PIK3R4, LIFR, MLL4, TAF4, LRP2BP, NBR2, CHRNA4, IFT54, LPAL2, FARS2, BPNT1, ADRA1B, CDH7, CRACDL, EIF5A2,
ACAP1, TMLHE, EDDM3A, SAA3P, DCAF4, ZFTRAF1, PTPRS, TNFRSF8, NACA2, CDC45, CTAGE1, ITSN2, HCN4, PYGO1, SIRT5, LIPA, H3-4, ZNF268, CCDC198, LCAT, POU1F1, ZNF157, RAB9BP1, FOXE1, EXOSC1,
PMCHL1, RNF32, TAF5, CBLB, RAD21L1, FSCN2, PCDHB17P, LOC220077, NEUROG3, SLC5A12, TRMT44, RPS28, H2BC3, PDX1, CCAR2, TBX1, IGH, CDH22, KIF24, LBX1, TOP3A, SIAH1, STXBP2, WRNIP1, EPB41L4A-DT,
DGCR6L, PHLPP2, FBXW10B, P2RX4, OVOL2, CCDC121, ANKRD36BP2, PPP1R37, CYP2A7P1, BPESC1, OR2J2, SLC26A1, ZNF41, TONSL, ANKRD34C, KRT3, TAP2, SOX30, ALDH3B2, RPL30, PTTG2, POU3F4, EIF3F, CCN5, MIA2,
GPR68, LATS1, GHSR, MIF, PCDHGA11, RRAGB, SPACA1, EXOC6B, ESRRB, HABP4, TXNRD2, MAGEB4, OR11A1, ACE, PRX, OR2F2, ALPI, CHRNB3, ABT1, MICOS10P1, ZNF771, CADPS, NPY4R, ZCCHC4, CCDC134,
MC3R, MCF2L2, MAGEB3, NIPBL, TGS1, CBARP, ZNF442, TRPM1, SYCP1, DDAH1, RBP3, MGC4859, SPATA31C2, XYLB, KBTBD2, SNCG, CFAP410, PRDM9, MAML3, SOX1, PPP2R5A, HCN2, TCTA, KIF25-AS1, ACOXL,
TRIT1, TAS2R14, HES2, PDCL, F2RL3, MTNR1B, SCN2B, GLP2R, AVP, PCDH11X, H2AC18, CNOT4, RPL7, GPR25, CSNK1G1, FMO6P, PLA2R1, DHX34, CLCN2, SCN1A, ZNF787, YIPF4, CCDC144A, FSHB, TEX12,
PRPF18, GPR45, RAP1GAP, IGLV4-60, ACOX1, OPRL1, DCLK2, GFM1, SLCO1B1, CDK1, GRIA1, SPC25, H4C1, DSPP, HCRTR1, BCO1, FGF22, TMEM267, CAPN10, CHRNA10, FBXO4, STXBP6, IGLV6-57, VHL, MIR622,
OR3A2, TNP2, NCF1C, HOXD12, NCOA2, LTB4R, SHMT1, CARD9, GDAP2, SOCS1, LINC03124, LINC00474, ASIC3, PHF24, CCDC92, ADRA1A, BBS4, F10, NOP14-AS1, CDK13, TAS2R13, RAD52, ADGB, DDO, IDUA,
OR1E1, PNISR, LOC100287483, FMR1, SIM1, TLX2, ANKS1B, FOXL1, KNL1, RNF17, SLC7A5, SLC17A6, MROH9, RFXAP, MRPL39, ASCL2, XAB2, TRIP13, FOXD2, CFAP43, ASTE1, MRPL41, GABRG2, LCOR, RORC,
PLEKHH3, PKD2L2, DIAPH3, CLUL1, NCLN, RAB40A, TTC21B, VWA7, CDKN2D, SLC6A20, PAX3, PTH, CACNA1C, ZBTB14, MTNAP1, KRTAP4-7, ZDHHC17, CD4, ITGB1, CNGB1, MMP27, KCNK13, PVT1, SEMA3D, GRB7,
SLC25A30, GMEB2, SNRK, HLA-DOA, H4C7, SSTR5, AVPR2, LYZL6, EPB41L4A, GOLGA2, LOC257152, ZNF234, VIM, RNLS, H2BC11, CCR8, PPEF2, MYO7B, MYO7A, NACA, LHCGR, LOC400084, GPR135, BRWD1, SLC18A3

Down-regulated or lower (300):
AARSD1, ABCA1, ABCB8, ABCF2, ACKR2, ACKR5, ADAM20, ADRB3, AKAP13, ALMS1, AMELY, AMHR2, AMIGO2, AOC2, AP2B1, AP4S1, APAF1, APBA1, ARAF, ARIH2, ARMH3, ARR3, ART1, ASB7, ASCL3,
ASNS, ASPHD1, ATG13, B3GNT4, B4GALNT1, BAIAP2, BARX2, BLZF1, BPY2, BTN2A3P, C11ORF48, CACFD1, CAMSAP1, CANT1, CCIN, CCK, CD6, CEACAM4, CELF1, CHRNE, CMA1, CNGB3, CNTN1, CNTN2, COG4,
CRCP, CROT, CSF2, CSRP1, CST8, CTDSPL, CTNNA3, CYTH3, DAB1, DAXX, DBN1, DCAKD, DDR1, DGCR5, DKFZP434A062, DLGAP4, DNAJA4, DOC2A, DPF3, DPYSL4, DRC4, DSCAM, EDA2R, EFHD2, EIF3D,
EIF6, ELK1, ELK4, EP400, ERC2-IT1, ERICH1, EVA1B, EVPL, EVX1, EWSR1, FAM66D, FH, FHL3, FOXE3, FOXN1, FRMD8, FSTL4, FUT6, GABRR2, GCN1, GDF11, GDF5, GEMIN7, GJA9, GJB3,
GJD2, GNG4, GNL3L, GPATCH4, GPR50, GRIN2B, GRIN2C, GUSB, HARS1, HDAC11, HSPA8, HTR1D, HTR1E, HTR6, HTT, HYDIN, IDS, IFNA6, IFT22, IGHG1, IL11, IL36A, ITGA10, JPT2, JUN,
KCNA2, KCNC3, KIAA0319L, KIR2DL2, KIR3DX1, KLHL25, KRT33B, KRT37, KRT38, KRT9, KRTAP5-9, KSR1, L2HGDH, LDAH, LDB3, LGI2, LOC100131825, LOC157627, LOC647070, LOC729799, LOC730227, LRRC47, LRRFIP2, LUZP2, LYPLA2P1,
LZTS1, MADCAM1, MAP3K19, MAP3K5, MAPK11, MARK3, ME2, MELTF, METTL2B, MIEF1, MRPL11, MSH3, MTMR10, MTMR8, MVK, N4BP2L2-IT2, NEUROD6, NF2, NKX3-1, NKX6-1, NMD3, NOL10, NPY2R, NPY6RP, NTSR1,
OR12D2, OR1A1, OR1F2P, OR5I1, OR7A17, OR7C1, PAPPA2, PCDHA2, PCDHA5, PDE11A, PDE3B, PDLIM5, PES1, PHAF1, PHKG1, PHLDB1, PHYHIP, PIGN, PIWIL2, PKP3, PLA2G12A, PLD2, PLEKHG6, PLSCR3, PLXNA2,
POLDIP3, PPARG, PPP6R1, PRAMEF11, PREX2, PRKAG2, PRKAR2A, PRKN, PRO2964, PRUNE1, PSMB10, PTGER1, PTPRD, QTGAL, RAD17, RAD54L2, RAPGEFL1, RFPL3, RFX2, RGSL1, RHO, RINT1, RMND5B, RNF2, RNF208,
RNF40, RPS23, RPS24, RRN3, RUNX1, RUNX2, SAE1, SATB1, SEC24C, SEMA7A, SERPINB8, SFRP5, SGK2, SH2B3, SHPK, SLC12A9, SLC14A2, SLC35E1, SLC43A1, SLC6A2, SLCO2A1, SMAD9, SMURF1, SND1, SNX27,
SPDEF, SPR, SPTLC3, SSX3, ST3GAL4, SYNGR4, SYNJ2, TBC1D13, TBL1Y, TCP10L3, TEP1, TEX28, TFDP3, TGFA, TIMM8A, TMEM109, TMEM127, TMF1, TNR, TRAPPC14, TRBV10-2, TRIM46, TRPC7, TSPY1, TSR1,
TTC38, TTI1, TTLL1, TUBB6, TUBG2, TXN2, TXNL4A, UBC, ULBP1, URB1, VPS45, VPS53, WARS1, WBP11, WIPF2, WNT10B, ZC3H7B, ZHX3, ZIC4, ZNF282, ZNF3, ZNF335, ZNF343, ZNF669, ZNRF4
